Organism: Homo sapiens
Source: Enrichr library LINCS L1000 Chem Pert Consensus Sigs
Set type: genes differentially expressed after treatment with a drug or compound
Resource: https://maayanlab.cloud/sigcom-lincs/#/Download

Up-regulated or higher (242):
IFRD2, RAPGEF5, ACOX2, EAPP, MYCN, MMP11, CCNB2, TIMP3, MAL, NEDD4, CFB, SNAP23, GATA2, BEX4, PPIC, KCNE4, CD52, CCL21, EFEMP1, SSBP2, TMT1A, TP53I3, SRPX, FAM216A, PLEKHM1,
CALR, ANKRD46, KRT7, HIGD2A, CYCS, SLC26A2, DCK, PRDX3, COQ8A, TPSB2, LYZ, FKBP14, ID1, TMEM267, PPP1R3C, POLR2I, EPHA3, NDUFB5, PRDX2, MAD2L1, GRPEL1, FAM162A, LIMS1, C1D, COX6B1,
ASS1, RSL24D1, FAP, CPVL, RDH11, PIGP, SPTSSA, TMEM123, UQCR11, GNG10, BSG, KMO, COL11A1, UCHL3, ASPN, RPL14, TSPAN13, GGPS1, CCP110, COMP, EEF1A2, AASDHPPT, NPY, NID2, COL10A1,
DLC1, SNAI2, RGS16, RBM3, DNM1L, IFNGR2, RNF128, WT1, DMAC2L, TSPAN6, LPAR1, PSD3, RGS13, NDUFAF3, CNIH1, VCAM1, LYPLA1, PDGFC, PLAU, ID3, EDNRA, SDHD, NDUFB1, MMP9, TMEM106B,
MMP13, HTR2B, COPS2, P4HTM, ATF1, PTK2B, STN1, DNAJA3, S100A8, ICAM2, GAMT, DEPTOR, SEC23A, CNIH4, AHSG, TIMM13, RPA3, MRPS16, TIMM9, GPX4, S100A4, ALG5, WASHC3, EVI2A, ST3GAL5,
SERPINF1, IPO13, TMEM230, LMO2, PTGDS, ADK, PCLAF, GMFG, CD69, COL4A3, PLAC8, THY1, TM4SF1, PPP2R3C, TXNDC9, INHBA, SLC39A14, SAMSN1, PSMA6, ARHGDIB, CCNC, BEX1, HTRA1, APOE, EXOSC4,
RPL36AL, OXA1L, TPSAB1, ATP5F1E, PRKD3, CD44, NUSAP1, SLC1A1, TXNIP, MRPL23, CKS1B, THBS2, GPX7, SC5D, TIMM17B, MRPL34, RAB4A, EPYC, COMMD8, HMMR, SH3TC1, ANGPT1, TCEAL9, TMEM38B, POLE3,
SNRPB, CKS2, TNFAIP8, NSL1, ZBED2, PLN, MGAT2, CDCP1, ZFAND1, COL2A1, LEF1, PUDP, BGN, ELOB, CXCL12, ADD3, CRYZ, PRRX1, TGFBI, MXRA5, ADCY1, MRPS33, TMED5, NFU1, RWDD1,
CAMLG, TGFBR2, CCL19, LUM, CKAP2, MFAP5, LRRC15, GHR, CRBN, NT5E, ECM1, APIP, POLE2, MS4A1, STAP1, LY6E, METRN, DCN, PLS3, PCOLCE, SAR1B, GNA15, MMP1, OLFM4, SLIT3,
UXS1, ISYNA1, RFTN1, MZT2A, SULF1, TMEM126B, CHEK1, CDKN3, PTTG1, NNMT, PTK2, RFX5, FXYD5, STXBP2, KRT19, HGF, APH1A

Down-regulated or lower (243):
AACS, ABCF1, ACKR3, ACLY, ACTC1, ACTG2, ADA2, ADAM28, AHNAK, AKAP12, AKR1B10, ANKS1A, ANO1, ANXA2, AQP3, ARG1, ARL4A, ATP1A1, ATP2B1, AZGP1, BAG3, BAMBI, BASP1, BCAS3, CA2,
CADPS2, CALML3, CAP2, CARMIL1, CAV1, CAV2, CCL4, CCL5, CD36, CD8A, CDK5RAP3, CDSN, CELSR2, CEMIP2, CES1, CHL1, CLCN3, CLU, COBL, COL4A5, CP, CPM, CPS1, CREB1, CREB3L2,
CRELD2, CRYAB, CSRP1, CTSL, CX3CR1, CXCL1, CYP1A1, CYP4B1, DACH1, DDX3Y, DEFB4A, DHRS9, DNAAF1, DNMBP, DYNC1H1, E2F2, EGR3, EIF1AY, EIF5A, ELOVL2, ENPP4, ERBB4, FAXDC2, FCGBP, FCGR3B,
FGL2, FKBP5, FLNA, FOSB, FOXO3, FUS, GATM, GK3, GPM6A, GPM6B, GREB1, GZMH, HIPK1, HLA-DQA1, HMOX1, HNRNPH1, HSP90AB1, HSP90B1, HSPA2, HUWE1, IGF2BP3, IRS2, JADE1, JARID2, JUND,
KCTD14, KDM5A, KDM5D, KIF1B, KIF5C, KLF4, KLF6, KLK10, KLK11, KLK13, KLK8, KRT1, KRT17, KRT2, KRT23, LAMA2, LANCL2, LASP1, LPCAT1, LPP, LRIG1, LYST, MACF1, MAGEA3, MAGEA6,
MAOB, MARCKS, MCF2L, MCL1, MEIS1, MGLL, MICA, MICB, MLPH, MMP12, MSX1, MYO6, NAV2, NCALD, NCOA1, NCOA2, NEDD4L, NEDD9, NES, NFATC3, NFIB, NKG7, NOD2, NOVA1, NR1H2,
NR2F2, NRCAM, ODC1, OGA, OXTR, PCK2, PDZK1IP1, PFKFB3, PGC, PHLPP1, PIR, PITPNA, PKP1, PLEKHB1, PLEKHS1, PLTP, PPFIA1, PPOX, PRF1, PRKCB, PRKCH, PTPRZ1, PUF60, RAB11FIP1, RBM25,
RBPMS, RND3, RNF167, RPS4Y1, RRS1, RSRC2, RUNX3, SCGB1D2, SCGB2A2, SCRIB, SEC14L1, SEMA6A, SERPINB4, SERPING1, SETBP1, SFN, SKAP1, SLC22A4, SLC38A1, SLC39A6, SLC4A4, SLC6A14, SLC6A8, SLC7A1, SLC7A11,
SNCA, SNRNP70, SNX11, SORBS1, SPATS2L, SPINK5, SPP1, SPRR3, SRSF4, SUV39H1, SYBU, SYNM, TACSTD2, TAPBP, TARBP1, TARP, TCIM, TFF3, TLK2, TMC5, TPD52, TRAFD1, TRIM29, TRIP6, TSC22D2,
TTC38, TTC39A, TUBB2A, TUBB3, UBR4, UCP2, UNC13B, USP47, VCL, VNN1, VSIG4, WDR7, WDTC1, WLS, WWTR1, ZCCHC2, ZYX, ZZEF1

Set: MK-3207
